Organism: Homo sapiens
Source: Harmonizome dataset Carcinogenome Chemical Perturbation Carcinogenicity Signatures
Set type: small molecule perturbation
Association: gene-small molecule perturbation associations by differential expression of gene following small molecule perturbation
Measurement: gene expression by L1000 assay

Increased expression (10):
RPL39L, SPAG4, ANO10, TIAM1, GPATCH8, DDX10, IKZF1, FTO, GET1, HADH

Decreased expression (10):
- GNAS (GNAS complex locus)
- TSPAN4 (tetraspanin 4)
- GDF15 (growth differentiation factor 15)
- GADD45B (growth arrest and DNA damage inducible beta)
- CD58 (CD58 molecule)
- ATP5F1E (ATP synthase F1 subunit epsilon)
- MT2A (metallothionein 2A)
- STXBP2 (syntaxin binding protein 2)
- CETP (cholesteryl ester transfer protein)
- MTERF3 (mitochondrial transcription termination factor 3)

Set: CRCGN016_MCF10A.TP53.M_24H:G20
2-amino-5-nitrothiazole 32.1 um perturbation at 24 h in MCF10A.TP53.M (Carcinogenome)
